Set: AD-84-LG49_0.1uM
Species: Homo sapiens
Database: Harmonizome dataset NIBR DRUG-seq U2OS MoA Box Gene Expression Profiles
Description: Dose=0.1uM (Novartis)
Set type: drug perturbation
Association: gene-drug perturbation associations by differential expression of gene following drug perturbation
Measurement: gene expression by RNA-seq

Increased expression (1):
BUD31

Decreased expression (2):
RAB27A, TMEM138
